Organism: Homo sapiens
Source: Enrichr library LINCS L1000 Chem Pert
Set type: genes differentially expressed after treatment with a drug or compound
Resource: https://clue.io/

Up-regulated or higher (33):
APOBR, APOE, ARHGAP28, CA12, CACYBP, CDK2, CEACAM5, CHMP2B, CHRDL1, CIZ1, CLPX, CLTA, CPNE6, DNAH3, DNAJC9, EP400, GHR, GMNN, GNB5, MSH6, NQO2, SPP1, ZNF79, ZNF839, ZNF84,
ZNHIT1, ZNHIT6, ZP2, ZPBP, ZRSR2, ZSCAN12, ZSCAN16, ZYX

Down-regulated or lower (13):
ABHD2 AHNAK CMA1 FKBP1A HHEX HOXA11 IKBKB KYAT3 NOP14-AS1 P4HA2 PRDX6 SEC63 TERF2IP

Gene set: CPC011 VCAP 24H-mevastatin-10.0
